# CPC019 VCAP 24H-BRD-K58288048-10.0

Organism: Homo sapiens
Source: Enrichr library LINCS L1000 Chem Pert
Set type: genes differentially expressed after treatment with a drug or compound
Resource: https://clue.io/

Up-regulated or higher (177):
AASS ABCA5 ABCC8 ABR ACAA2 ACTL8 ADAMTS7 ADAMTS8 ADCY9 ADCYAP1 ADH5 AKAP8L AKR1C2 AKT1 ALDH1A3 ALDH7A1 ALMS1 ANGEL2 ANXA2P1 ANXA2P2 APBB2 APIP APMAP APOE ARHGAP33
ARHGEF18 ARHGEF3 ASIC2 ASRGL1 ATAD2 ATP2B1 ATP5MJ ATXN2L B9D2 BABAM2 BMP7 C5 CACNA1I CALU CAPN1 CAPN10 CAPRIN1 CAV1 CCDC144A CCKAR CCL25 CCNA2 CD55 CD63 CDC14B
CDHR1 CDKN2D CEP72 CFH CFI CHRM5 CLEC4A CLEC7A CNKSR1 COCH CREB1 CREBBP CRYGA CRYGB CRYGC CTBP2 CTF1 CUL4A CUL5 CWC25 CYP2R1 DACT1 DDR2 DECR2 DIO3
DNAH6 DNAI7 DNMT3L DPM2 DPYSL4 DTNA EDA2R EDNRB EFCAB11 EHD4 EIF1AX ELL ENPP1 ENTREP3 EPAS1 EPN2 ERLIN1 ESYT1 ETAA1 FNDC4 GATA2 GBE1 GCAT GOLGA2 GPER1
GPRASP3 GRIK1 GTF2F1 H2AX H2BC8 HAVCR1 HAX1 HBB HEY1 HLA-DRA HLF HNRNPA3 HOXB8 HSD17B11 IDH3A IL22RA1 IPO9 IQGAP1 ITGA5 ITGA7 ITGA8 ITSN2 JPT2 JUN KAT7
KCNJ5 KHDRBS3 KIAA0509 LETM1 LGALS4 LIMCH1 LSM14A MELK MEST MNAT1 NPM1 NPR2 NPR3 NPY NQO2 NRXN2 P2RY2 PDLIM1 PID1 PKP3 PLS1 PLXNA1 POGLUT2 POLD4 PPARG
PPFIBP2 PPIA PPIL2 PPP1R14B PPP2R5B PRDM5 PRKAG2 PRY PTK2B RAB14 RBM15B RIMS2 RNASEH2A SERPINB13 SLC30A10 SNCA SNHG20 SOS2 SPAG7 SPINK2 STX1A SYNGR3 TAOK2 UNC93B1 WASHC4
XK ZC3H7B

Down-regulated or lower (128):
ABCB1 ABCC1 ACSL5 ACTR5 ADAM3A ADAMTS6 ADGRE3 ADGRE5 ADH5 ADPRM ADRB2 ALDOA ANKRD36BP2 ANXA2 APBA2 APOC4 ARL1 ARL6IP1 ASGR2 ASIC1 ATG4B ATOX1 ATP6V1D AUH BCL2
BCL2L1 BID BMP1 BRCA2 C19orf53 C6orf62 C8A CABIN1 CAMKK2 CAPN2 CASP3 CCT5 CD14 CDC25A CDHR5 CDK2 CDKN1A CDS1 CETN3 CHD9 CHRNA6 CINP CLNS1A CMA1 CMPK1
CNOT4 CNTNAP1 COPB2 COX5B CPNE3 CPOX CPSF7 CR2 CRK CSRNP2 CTTN CYB561D2 CYP1A1 CYP2C9 DCHS1 DCTN1 DDOST DDX5 DEPP1 DLK2 DNAJC9 DPP6 DSP EED EFCAB14
ELAVL3 ELK4 ENPP4 EPHB2 ERBB2 ETFDH ETNK2 FBN1 FBXO11 FER1L4 FLJ11292 FN3K FNTB FZD7 GAD1 GLOD4 GNA11 GOLPH3L GPRC5B H2AC4 H2AC6 HAND2 HIF3A HLA-DRA HNRNPL
ICA1 KDM5A KYAT3 LST1 MYL9 NIBAN1 PAK6 PLEKHH3 PPP1R13B PRKACA PSME1 PTK2 PTPRK RFX5 RMDN3 RPL39L SHB SMNDC1 SRC TENT4A TGFBR2 TLE1 TLR4 TMEM259 TPD52L2
UBE3B ZMYM2 ZNF862
